# DPH3

Organism: Homo sapiens
Source: Harmonizome dataset CM4AI KOLF21J CRISPRi Gene Perturbation Atlas
Set type: gene perturbation
Association: gene-gene perturbation associations by differential expression of gene A following perturbation of gene B
Measurement: gene expression by RNA-seq

diphthamide biosynthesis 3. This gene encodes a CSL zinc finger-containing protein that is required for dipthamide biosynthesis. The encoded protein is necessary for the initial step in the modification of a histidine residue in elongation factor-2 to diphthamide. This modified residue is a target for ADP ribosylation by the bacterial toxins diphtheria toxin and Pseudomonas exotoxin A. Alternative splicing results in multiple transcript variants that encode the same isoform. [provided by RefSeq, Feb 2009] (NCBI Entrez Gene Database, 285381)

Increased expression (270):
ENPP4, SEMA3G, SLC12A5, CFAP52, ALOX5, NELL1, SCN1B, ACSL1, ZSCAN22, SLC39A12, LEF1, PLIN5, HES3, ABTB1, NINJ2, TMIGD3, TRIM68, SNAP25, HLA-DRA, SEMA4F, SYT4, BCL3, LINC02560, FIBCD1, C11orf98,
KCP, ATOSB, KARS1, TAS2R19, LMO2, SLC15A2, BMP8A, LILRB3, NT5E, TRIL, SLC25A45, OSGIN1, ADGRE3, SLC46A1, PTX3, MFAP5, TMEM176A, AKR1C2, TNNI1, CYB561D2, SBF1, CNTNAP4, CHRNG, EFNA3, BRICD5,
SLC25A20, HCST, C16orf86, APOBR, RNF5, TTLL9, LCN10, SLC28A2, GLIS1, TRIM47, BIRC7, ARHGEF15, SETSIP, FSD2, LRRC63, ABI3BP, FLI1, KCNRG, FBLN5, TRIM72, SERF1A, KCNE1, RFESD, DNAAF19, CFAP65,
CLDN15, ALX1, RSU1, SLC2A9, SCPPPQ1, TMEM196, TSPAN8, SYT15, CNGA4, CNTN5, SPACA9, TAMALIN, THSD8, CSP2, DUSP13B, SAXO4, C20orf204, FYB2, EZHIP, IQCN, IHO1, H4C13, ERFE, PTH, C7orf57,
PGLYRP1, LBHD1, SPDYE6, AKAP3, LOX, ZNF853, GJA9, GJA5, ELF4, STKLD1, TNFRSF13C, FGF20, OR2A7, EFHB, CCR4, PRRT1, KLRF1, FAM178B, ACTA1, PCDHB11, PTPRQ, OR1F1, MTNR1A, OAS3, PPP2R5B,
C1orf53, ACOT12, EREG, TNNI3K, CREG2, HSD17B1, APBB3, C2CD4A, ALOXE3, CNGB3, P2RX3, EMILIN1, PLA1A, KLK15, FAM177B, IL21R, JAKMIP3, IGFBP3, RAB40A, OXGR1, NLRC3, SYNM, CLDN34, PSMD3, ETNPPL,
CDHR5, DNAJC12, C3orf18, KLK12, FBXO47, LRP1, PFN4, INSL3, GPR146, IL25, CDC42EP1, HLA-DMB, CEND1, DRC1, ZNF831, NPM2, GOLGA8K, MYH7B, QRFP, IFI35, BEAN1, MESP1, RIPPLY2, TF, CRTAM,
KLHDC8A, CRHBP, CTSO, KLHL10, HIGD2A, LHX8, UPK1A, NLRP7, GALNT15, RAMP3, CD8A, LCP1, CLPSL1, GH1, AIPL1, TULP2, PRAP1, AMIGO3, WFDC11, CDCP1, RHOV, OGFOD2, TPH1, GRAPL, RNASEL,
FGF4, RNF39, SULT6B1, CCDC88B, MPZL2, FUZ, PTGS1, NGB, C22orf15, TMC3, PRSS51, C17orf107, AK8, EBF2, RUFY4, GP1BA, RANGAP1, TMEM268, PPP1R17, CEP43, SUSD6, CPEB1, NELFCD, SYT15B, DPCD,
MYLIP, ADSS1, LRRC3B, HLA-G, RPS6KB1, ERF, ZNF154, PAQR7, MGA, SHROOM2, SPATA33, SLC7A5, MAP2K1, EIF2B5, NCOA3, ANKDD1A, TMEM179B, NUDT5, DYNLL2, SYNPO2, ZNF138, ZBTB7A, SPDYE5, ZNF425, NT5C2,
OFD1, TCEAL7, PPP2CB, PSMC1, ADAT1, YIPF2, SGK3, INTS14, MRPL15, ALDH16A1, USP3, MT2A, RPL26L1, MYO1E, EP300, TAF6, PRORP, CHKB, KCNC4, IQSEC2

Decreased expression (148):
COLQ, RANGRF, ALG1L2, VWA2, TTC9C, SPAG1, RARA, CCT8, TBC1D8B, SRR, ZSWIM1, SPIRE1, MFAP3L, BAAT, HPGD, C16orf89, SOCS5, ZBTB33, ZNF184, SERPINF2, GUCA1B, TGFB3, CHRNB3, SLC16A12, VENTX,
SCIN, ALDH1A3, EPSTI1, VPS37D, CCDC85A, NGEF, C16orf95, DNAJC4, KLHL32, PIGH, LOC390937, HYI, PROKR2, ACMSD, COLEC12, SYT10, FAS, ROBO3, COG3, RNF25, PPP1R9B, DCDC1, GABRA1, FRMPD1, OTOGL,
MYO6, PDE11A, SMAD6, NUDT4B, AGA-DT, NAT1, TFB2M, PCDH17, OXSM, JAKMIP1, MOB3C, ILDR1, FAM163B, PFKM, RASGRP3, C1orf74, PKLR, TEX22, KCNJ12, C19orf81, ITLN2, RAB33A, ZNF112, TAF5, ITPKB,
CCDC71, NKD1, PFDN5, TEX9, DHRS12, RGS7BP, GPATCH11, KCTD18, IPCEF1, ANKRD18B, CEP112, ZMIZ2, DOK6, MLLT10, MRGPRF, ARHGAP22, SHMT1, TNIP2, SLC35B3, EMID1, ADCYAP1R1, TOM1L2, ACAD8, HGSNAT, TRIM36,
SEC63, CDIP1, HSPBP1, ACER2, SEMA6A, TPRG1L, SH3RF3, NHSL2, RAP2C, PPT2, CWF19L2, HUNK, ACTR2, PIGO, TIFA, NOX3, CLCN2, VEGFC, LTBP3, SPRYD3, FMNL1, BCS1L, EME2, ZNF799, AP5S1,
NCALD, OPCML, RELL1, PRKAA2, ZNF77, TUBB4A, ZNF836, ASH2L, VWDE, ITGA9, PLAAT1, TMEM186, CMTM7, COL4A1, PINK1, UBE2D4, RNF182, CEP55, GABRP, ALCAM, USF1, BAG5, GNAS
